# Up-regulated Genes In Cerebellum Of Dox Treated FRDAkd Mice At 16 Wk GSE98790

Organism: Homo sapiens
Source: Enrichr library HDSigDB Human 2021
Set type: gene signatures collected for Huntington's disease research
Resource: https://www.hdinhd.org/

Genes (22):
AKAP8, BBC3, CABP2, CHRD, DPYSL4, INTS6L, KRT24, MAPK12, OLFM3, PCCA, PROM2, PTPRR, RBM3, RTEL1, SLC38A5, SNAPC3, TMEM87A, ZNF160, ZNF347, ZNF429, ZNF665, ZNF880

Study: GSE98790
